PPP1R10
Homo sapiens, CM4AI KOLF21J CRISPRi Gene Perturbation Atlas, Harmonizome

Up-regulated genes (351):
EMILIN1, NATD1, GHRH, ZNF835, IL22RA1, ZNF148, SPEN, DPY19L2, RIBC1, GK5, IFIT2, KLHDC8A, REV1, HLA-G, SEMA5B, ZBTB46, FOSL2, FMO4, DPPA4, NICN1, SERPINE1, RARB, SCARA5, NPL, COBLL1,
APOM, MEGF10-DT, SLC14A1, IFI27, KCNJ11, ZNF608, SYT4, TRPC5OS, NXPH3, MYZAP, PCDHGA5, ZNF75D, CR1, ALLC, RAMP1, FBXL14, FRMPD1, CHCHD1, CDHR1, RASGEF1C, PPEF1, BTG4, ZNF536, SPATC1L, SLC60A2,
ZNF184, RUMY4, PJVK, INKA1, VAMP5, CBX7, KLHL34, CFAP126, CALY, DNAH2, ZNF597, FYB2, PNMT, PDS5A, TRIM7, SUPT3H, ASB14, FAM156A, TAP1, AOX1, C1orf116, C3orf62, APOBEC3G, LRRK2, CCDC33,
MRAP2, SLX4IP, SEL1L2, ZNF853, EOLA2, TRPV2, SFRP5, PKM, SPDYE2B, IHO1, GPRC6A, SRL, PLCD4, ACSL6, SIGMAR1, APC2, ASIC4, FARS2, BTBD17, DUSP29, APOH, FAM178B, HAVCR1, SPOCD1, KLRD1,
INPP5J, SLFN12L, FABP12, APBA3, H2AC21, SLC24A4, GRIN1, TENT5C, PCDHB3, PITX2, C1orf53, PNMA1, ATG3, LOC124906010, NECAB1, ZNF517, ACSL5, IFIT1B, C11orf96, ZMYM6, NECAB2, MB, ARL16, GSTM2, SLC5A4,
BARX1, MAMSTR, ZKSCAN4, ADGRV1, TECTA, ZNF530, PLIN4, ASPN, KLHL31, SERPINI2, LOC114841035, MUTYH, NRG2, FGF1, NAALAD2, ZBTB16, FOXD3, GDPD3, NUCLEOLIN, SUPT7L, RAE1, CEP19, PSG9, TTPA, HCRTR2,
RFC5, CDKL4, PLEKHA2, CPLANE2, GALE, CCDC177, MOG, ODC1, EFCAB10, TMEM221, ACOT12, FGF4, ALDOB, PRSS53, SPACDR, NLRC4, SPINT3, NUDT18, GPR85, GRIN3A, FUT5, CYFIP1, NPY5R, IL15, NAT1,
CD200R1, MMP21, OR8D4, HES4, SPATA9, DCP2, HTR2B, ACVR1C, GJD3, SERPIND1, GALNT14, CADPS2, SPATA16, S100A5, RILPL2, CPLX4, GATA4, POU3F3, OR52A1, GABRB2, SGF29, ZNF598, RASSF6, MMRN2, TMEM250,
FUT6, SAMD14, MSR1, LRRD1, DNAH1, HUWE1, ZNF774, BATF2, GRK3, CTSV, H3C4, FCER1G, ENKUR, TF, SLC28A1, WWC3, ABHD15, ZBED6, ECEL1, PLA2G2C, MEOX2, LPAR2, NPNT, UBE2Z, ADGB,
MMD2, TRABD2A, NPM2, TLDC2, REEP4, IL6, PDPK1, CBX8, LEAP2, H2BC13, SLC13A5, ATP8B3, TMEM41A, CATSPERD, SPART, TPPP2, STRC, RNASE1, C1QL2, FIZ1, KIAA2012, BEST1, CPQ, SCIN, WFDC10B,
AK6, SFTPD, THSD8, HEMK1, IFFO2, ZNF672, GAL, CIROZ, HYAL3, NBPF20, MAGEA4, SLC5A5, SAXO4, GOLGA8H, PHACTR2, TTLL2, BCO1, CCDC73, ART3, GLOD5, FCSK, ZNF226, ZNF415, NPIPB11, ADAMTSL3,
UQCR10, NWD2, KRTDAP, NHSL1, BCL6, TMT1B, CHRM1, ICAM2, CFAP74, AHDC1, TMC4, HES2, USP35, TCEA3, TIGD2, ONECUT3, FADS6, EXOC3L4, DUSP15, FAM167A, TMEM278, PCDHB14, PCDHGA11, ATAD1, MAP1A,
NOD2, LEF1, BTLA, CTAGE4, SELPLG, ERAP2, LONRF2, KCNJ8, S100G, NFKBIE, ABI3, TEKTIP1, H1-1, DENND1B, BTN3A2, AMH, FXYD3, KTI12, ZNF66, ZFP28, GOLGA6A, CRLF2, PCDH19, NR4A2, GBA1,
ARHGEF25, ZC2HC1C, WNT9B, APAF1, THPO, CFAP54, GABPB1, NUDT17, GULP1, MYOCOS, SPAG6, LOC124902694, SLC25A20, TMEM154, ADM2, CANX, PAX6, TNFAIP1, LINS1, HIVEP3, MISP, HHIP, MAOB, EBF1, BTN1A1,
NLE1
